OTS514_LS 180
Homo sapiens, Harmonizome dataset Tahoe Therapeutics Tahoe 100M Perturbation Atlas

OTS514 perturbation in LS 180 cell line (Tahoe Therapeutics)

Set type: drug perturbation
Association: gene-drug perturbation associations by differential expression of gene following drug perturbation
Measurement: gene expression by RNA-seq

Increased expression (100):
EEF1G, TPT1, ZC3HAV1, MYO1E, MUC13, P4HB, EEF2, SLC12A2, B2M, CD55, MT2A, EXT1, MUC5AC, HSP90AA1, RPS6, MUC5B, NEBL, RIGI, PGK1, ISG15, RPL35A, PDIA3, RPS12, FTH1, HSPA8,
N4BP2L2, LMO7, GAPDH, RPLP0, RPS27, IRF2BP2, LOC112694756, SRRM2, TFF1, BTBD9, RPL34, MT1E, IFIH1, RPL30, AHI1, KCNK1, UNC13B, NFAT5, RPL37, RPLP1, BMP4, CD63, JMY, RPL9, CTSB,
NFKBIZ, ARHGAP42, NR4A2, SERPINE2, CRY1, IFIT2, ERGIC1, ZFP36L2, NACA, RPS25, LONP1, LOC102724023, BNIP3, MXD1, EIF1, LDHA, PLOD1, CDK13, TENT5A, ANKRD17, SFTPA2, FOXO1, SNX9, ERC2, TMC5,
GANAB, GFPT1, MUC3B, GRB10, CYP2S1, NUCB2, HM13, PMAIP1, EPB41, PDZD8, SERINC2, WARS1, TMEM65, CMIP, RPN1, CLIP2, PPP1R15A, WNK1, TGFBR3, RPS2, LASP1, SOX9, ARID1A, GAREM1, RSAD2

Decreased expression (100):
- NPSR1 (neuropeptide S receptor 1)
- ITGA6 (integrin subunit alpha 6)
- CEMIP (cell migration inducing hyaluronidase 1)
- NALF1 (NALCN channel auxiliary factor 1)
- PTMA (prothymosin alpha)
- AHNAK (AHNAK nucleoprotein)
- VCL (vinculin)
- ANXA2 (annexin A2)
- HSPA5 (heat shock protein family A (Hsp70) member 5)
- HSP90AB1 (heat shock protein 90 alpha family class B member 1)
- ASPH (aspartate beta-hydroxylase)
- FLNB (filamin B)
- GRIN2B (glutamate ionotropic receptor NMDA type subunit 2B)
- GPHN (gephyrin)
- EZR (ezrin)
- TMSB10 (thymosin beta 10)
- MGAT5 (alpha-1,6-mannosylglycoprotein 6-beta-N-acetylglucosaminyltransferase)
- SPTBN1 (spectrin beta, non-erythrocytic 1)
- GREB1L (GREB1 like retinoic acid receptor coactivator)
- GMDS (GDP-mannose 4,6-dehydratase)
- GPRC5A (G protein-coupled receptor class C group 5 member A)
- LAMA4 (laminin subunit alpha 4)
- PRELID2 (PRELI domain containing 2)
- HSP90B1 (heat shock protein 90 beta family member 1)
- MAML2 (mastermind like transcriptional coactivator 2)
- ITGB1 (integrin subunit beta 1)
- DENND1A (DENN domain containing 1A)
- KRT18 (keratin 18)
- NPM1 (nucleophosmin 1)
- HSPD1 (heat shock protein family D (Hsp60) member 1)
- DSPP (dentin sialophosphoprotein)
- ACTN4 (actinin alpha 4)
- FAM13A (family with sequence similarity 13 member A)
- VMP1 (vacuole membrane protein 1)
- SLC35F3 (solute carrier family 35 member F3)
- LRBA (LPS responsive beige-like anchor protein)
- FHIT (fragile histidine triad diadenosine triphosphatase)
- YWHAZ (tyrosine 3-monooxygenase/tryptophan 5-monooxygenase activation protein zeta)
- MED13L (mediator complex subunit 13L)
- HNRNPA2B1 (heterogeneous nuclear ribonucleoprotein A2/B1)
- TNS4 (tensin 4)
- AGAP1 (ArfGAP with GTPase domain, ankyrin repeat and PH domain 1)
- TRIO (trio Rho guanine nucleotide exchange factor)
- ECT2 (epithelial cell transforming 2)
- IMMP2L (inner mitochondrial membrane peptidase subunit 2)
- PPP2R2A (protein phosphatase 2 regulatory subunit Balpha)
- RNF217 (ring finger protein 217)
- CALB1 (calbindin 1)
- CCNY (cyclin Y)
- SERPINB1 (serpin family B member 1)
- SBF2 (SET binding factor 2)
- PSD3 (pleckstrin and Sec7 domain containing 3)
- NRXN3 (neurexin 3)
- TXNIP (thioredoxin interacting protein)
- HSD17B12 (hydroxysteroid 17-beta dehydrogenase 12)
- MLEC (malectin)
- NDRG1 (N-myc downstream regulated 1)
- UBA6 (ubiquitin like modifier activating enzyme 6)
- CENPF (centromere protein F)
- ARHGAP32 (Rho GTPase activating protein 32)
- DLG1 (discs large MAGUK scaffold protein 1)
- SERINC5 (serine incorporator 5)
- BCAT1 (branched chain amino acid transaminase 1)
- SLCO1B3 (solute carrier organic anion transporter family member 1B3)
- EHBP1 (EH domain binding protein 1)
- KRT8 (keratin 8)
- CD46 (CD46 molecule)
- PITPNC1 (phosphatidylinositol transfer protein cytoplasmic 1)
- ENO1 (enolase 1)
- DIAPH3 (diaphanous related formin 3)
- MDM2 (MDM2 proto-oncogene)
- ARHGAP26 (Rho GTPase activating protein 26)
- EPCAM (epithelial cell adhesion molecule)
- PTPRK (protein tyrosine phosphatase receptor type K)
- FUT8 (fucosyltransferase 8)
- ZNF292 (zinc finger protein 292)
- TBC1D22A (TBC1 domain family member 22A)
- SETD5 (SET domain containing 5)
- GBE1 (1,4-alpha-glucan branching enzyme 1)
- BAZ2B (bromodomain adjacent to zinc finger domain 2B)
- ITPR2 (inositol 1,4,5-trisphosphate receptor type 2)
- CTNNA1 (catenin alpha 1)
- TEAD1 (TEA domain transcription factor 1)
- THSD4 (thrombospondin type 1 domain containing 4)
- SLCO1B3-SLCO1B7 (SLCO1B3-SLCO1B7 readthrough)
- YBX1 (Y-box binding protein 1)
- CADPS (calcium dependent secretion activator)
- LRCH1 (leucine rich repeats and calponin homology domain containing 1)
- STT3B (STT3 oligosaccharyltransferase complex catalytic subunit B)
- DIAPH2 (diaphanous related formin 2)
- MYO1D (myosin ID)
- RAD51B (RAD51 paralog B)
- ARL6IP1 (ARL6 interacting reticulophagy regulator 1)
- TBC1D5 (TBC1 domain family member 5)
- BCKDHB (branched chain keto acid dehydrogenase E1 subunit beta)
- RNF43 (ring finger protein 43)
- POTEF (POTE ankyrin domain family member F)
- TOP2A (DNA topoisomerase II alpha)
- PPARG (peroxisome proliferator activated receptor gamma)
- ITPRID2 (ITPR interacting domain containing 2)
